Organism: Mus musculus
Source: Enrichr library TF-LOF Expression from GEO (part 2 of 2)
Set type: genes differentially expressed after knockdown, knockout, mutation or overexpression of the named gene
Resource: http://www.ncbi.nlm.nih.gov/geo/

Up-regulated or higher, continued:
Snhg5, Wdr91, Golm1, Gbf1, Armc3, Kank1, Adam1b, Slc17a6, Dusp10, Spsb1, Rock1, Sdhaf4, Dync2h1, LOC552912, Gpihbp1, Ankib1, Pcdh12, Ung, Clec7a, Commd2, Hsd3b8, Napb, Nlrp9b, LOC220930, Asgr2,
Cyb5r1, Tmprss6, Whr1, Erp27, Nudt15, Rel, Enox1, Bmal2, Adgrg2, Klhl26, 4933434P08Rik, Upk2, LOC728744, Zfp275, Prrg2, Ttll3, Commd1, Egln2, Fubp1, OS03G0702100, Dnah8, Nsrp1, Pawr, Dcn, ORF1,
Pianp, Cpb2, SERPINB1, LAS, C13ORF27, ZNF200, Fam110d, 1700071M16Rik, Pikfyve, A630052C17Rik, Sqor, Kit, Prkaa2, Cdk10, Slc2a3, Ppil2, Tedc1, Spg7, Serpini2, Abcc5, SLR0728, Ttc4, Hoxa1, Tmpo, Mphosph9,
Kmt2e, Nans, Dimt1, Mamstr, FLJ27505, Lamtor3, Cnpy2, Lhcgr, Neurog2, CG5955, Tmt1b, 1700028J19Rik, Kctd4, Adamtsl3, Gmppa, Vmn1r51, KRT18P2, OR1L3, Tlr1, Or4a15, Itga9, Nolc1, Dhps, Apcs, Grin3b,
Plbd1, ZNF544, Pgcka1, Sh3bp1, Tex38, Plxnb3, Rai1, Cep63, Il15, Dtwd2, Krt24, Arhgap12, Slc6a6, Pfdn5, Gsto1, Mtdh, Kmt2c, Ush2a, Ptch1, Ppp6c, Oxct2a, Adh5, ZNF181, C22ORF31, FLW,
Aldoa, Map4k5, Cutc, Ngfr, Nedd9, Olfml1, Gstm6, Ugt8a, Lzic, Cenpb, AW060763, Porcn, Tars2, LOC284033, Zkscan6, Erbb3, Upk3a, AIDB, Pml, Cstf2t, CG17010, Kctd17, Samsn1, TIGD1, Lrrfip1,
Ddx17, Dchs1, Xylt2, YBAS, Hnrnpa1l2-ps, D7Wsu130e, Ctnnbl1, Armc12, Cks1b, Golga3, Cyp4v3, Blvra, OS09G0507800, OS03G0238600, ZNF616, OS01G0944200, 2810047J09Rik, Abcc6, Aamdc, Tlr8, Cmbl, SNX29P2, Cnbp, Nrp1, Prmt3,
Med12, Ammecr1l, OS05G0164200, Itga1, Pno1, Mospd3, Snapc2, Mms19, Mfsd12, Thap11, Gml, Snhg18, Sf3a1, PNLIPRP3, PROY, Ythdc1, Farsb, Trappc2l, Six4, Plekha8, Sumo2, Hoxb7, Prkd3, Fxyd6, Msmo1,
Zfp983, Ddi1, CCMK, Pola2, Actl6a, Rrp1b, Tal1, Cand1, Fam81a, Uros, Ptpn14, Foxred2, Golga5, Tnfrsf1b, OS01G0543000, Metap2, Kdm5d, Megf9, Ppp1r1a, ZNF626, Pgf, Trim28, Ppig, H1f5, Ube2s,
Trim62, OLR288, Wscd2, F8a, Ipp, Insm1, DCUC, Tbx20, Vrk2, LOC144920, YFJL, Wdr11, Prpf4b, Atp5f1c, LOC440993, Vmn1r44, Gja1, Cdc25b, Ubqln1, Igsf5, Mtcl3, Ulk1, Mesd, Zfand2b, Polr3c,
Septin8, Amz2, ALPHA-MAN-I, Mep1b, Ikbkg, Acer2, Cep170b, Ddx47, Nr4a3, Rpl18a, S1pr4, Zfand2a, Ccdc83, Fcrlb, Tfrc, Fbxo44, Trappc9, Plod2, Pemt, Tmem190, Cnpy3, Eif2ak4, Rgs12, Cemip, Pole2,
Kcns1, SPEA, Mdga1, Rgmb, Scrt1, Ctsz, Fen1, Gulp1, Rps6kb2, SLFN11, R3hcc1l, Eif3l, Mtm1, Alg2, Pts, Wwox, P2rx7, Adam19, Marchf2, Hoxb2, Sack1h, Gm8096, Nptn, Copa, D8Ertd294e,
TERF1P, Il13, Ccl9, Kdm3b, Taok1, Cdc50c, Exoc7, Crebzf, Krt12, GOLGA6L9, Cyp21a1, D5Wsu152e, Vash1, LOC254808, Tnnt3, Uba3, ZNF404, Socs5, ZNF90, Atp10a, Cfap263, Tex21, Bend6, AI836003, Zfp598,
Crcp, Clic4, Klf12, Scand1, Homer1, Nlrp12, Renbp, Kpnb1, Sipa1l2, Stat3, Nucleolin, 5930403L14Rik, Tmem97, Nkiras2, OS09G0112100, C77058, Slc30a10, Dmbt1, Dhrs4, KIR2DL3, Nr5a2, Zeb2, Mbd6, Arhgap28, Phyh,
Tcf20, Atp5f1a, B630019K06Rik, Lpar6, CG8813, Stom, Pitpnm3, Rpl7, OS01G0916200, Ccm2, Cox6a1, Sprr3, Otud7b, Gast, Eif3e, Esco2, C530047H08Rik, Mxd4, Npb, Gfm1, C78763, Sesn2, Vasn, OS05G0350500, TIGD7,
Gm40318, Vstm5, Dppa3, H2af-ps2, Cpt1c, Hecw2, Padi4, FLJ23861, Dkc1, Trp53i11, OS02G0617400, Setd4, Gpsm2, Hbb-y, Ccar1, C3ORF17, LOC283392, Sema4a, Cdc27, Prr29, Ankrd13d, Alox15, Gjb3, Pfkp, Ddhd1,
Nbeal2, Acin1, Igkv4-59, Anxa3, Msn, Ykt6, Enpp2, Ibtk, C6ORF125, Cd164l2, Srsf4, Rpap3, Sec61a1, Atxn2, Mlf2, Ehbp1l1, LOC498414, Tnrc6b, Psmb8, Srfbp1, Nsg1, Usp32, Ccdc166, Csnk2a1, Dnal4,
Znrf2, Tff1, Cnot12, Vmn1r26, Aldh5a1, Npl, Rtp3, CG14956, Trim33, Agbl3, Lpin1, Atp8b3, Yeats4, Skil, NCRNA00185, STY4751, Atp6v0c, Tsfm, Zmat5, Asns, Mfsd11, Klk1b1, Alkbh8, Hpcal4, Zfp783,
Faap100, Ostf1, Hikeshi, Ankfy1, H2-T23, Stag3, Npdc1, Oxr1, CMTVGP2, Tspan1, Dnpep, LOC100288152, Med24, OS01G0214800, Polm, Trim37, Cdan1, Pnrc1, Ddb2, 4930562D21Rik, Cdh4, Utp14a, Sel1l, Acp7, Smarca4,
HSP110, Naa15, Espl1, Camk2g, TTC30A, Fam43b, Trpc6, 2310022A10Rik, OS10G0471700, Cisd2, LP_3250, Mims2, Cndp2, Tor1aip2, Ceacam19, Stat1, 3110070M22Rik, AU021186, Eid1, BC057893, Igll1, Baz2b, YKGL, Fibin, Bud31,
Clasp1, Scn1a, MET12, Gmppb, Trim27, P4ha1, 1500015A07Rik, Psg29, Slc25a20, Serping1, Cd47, APOBEC3G, CG6283, Prlhr, Cryab, Pidd1, Esd, Rdh5, Cdkn2b, Sgpp1, Spats2, C78809, Gas2l3, Msh5, Ndst4,
Dnajc3, Snrpd1, L3mbtl3, Agbl5, Mturn, Nuak2, RGD1561106, Nudt1, Ttc7b, Zfp128, Myc, Arc, Brd7, KIAA0082, Phactr2, Banp, AI413331, Matn2, NRFA, Dvl1, Nags, Sftpb, Col1a1, Klhl24, Nudt19, Parvg,
FLGB, Glra4, Loxl2, Gm6710, Rexo2, Notch4, Rps5, Naglu, Kcnj9, Sf3b1, Anapc1, Bltp2, Ccdc137, Dpysl3, Slc25a23, Prg2, Zfc3h1, Akap9, Grin2a, CG1971, Flii, Pacs1, Son, Tmem109, Elp1,
Dlst, Camkv, Mmp2, Akr1c20, Snap29, Msl3, Wdr17, Col4a2, Tbc1d10b, Tmem106a, Cd320, RCNMVS1GP3, Ubfd1, Soat1, Adamtsl5, STY0296, Drc11, Rbm10, NCR2, Dst, Lgals4, MAP1LC3C, Tgfbi, Bicd1, Nek6,
Cyp1a2, Cryz, Rcn2, Nf1, Snapc4, Or12d17, LEUQ, Lipi, T, Mroh1, Sox8, Vapb, Ttc39d, Pfpl, Grik1, Cep250, C1ORF198, Grm2, AU015601, Azin2, RP13-122B23.3, Dnajc9, Apoh, Pcdh1, Ndufb6,
Ecm1, Plxna2, Sod3, Dlg1, Psmd11, Uts2, Gcnt1, Dbt, Kank2, Tgm4, Ints14, Nostrin, Pygo2, Cbfb, Mrpl19, Zfand5, CG10359, Tmem82, Ppp5c, Acsl1, Ppp1r15a, THYA, Ift20, Trip13, Atraid,
Tlcd4, Ltf, C1qb, Serpinb12, Stxbp5, Tmem70, Peg10, Ndufab1, Ankdd1a, Txndc5, Tesk1, Gria4, Rnf13, Lrba, Rnasel, Rwdd3, Nox1, Slc12a4, BC006779, Tnfsf8, Puf60, Fgg, Slc25a10, Prss41, Fmod,
Gabrq, Ripply3, OS07G0166600, Rangap1, Dmbx1, Zbtb32, Tubg1, Slc39a4, Taf11, CG5953, HLA-DPA1, Vsig4, Aasdh, Gja4, Tet3, Lypd6, Bmp1, Tardbp, LENG3, Gmds, Ttc9c, Atp23, Eme1, Or6c209, Saal1,
Rfc4, Rcn3, Tigd5, Atf4, Vamp7, Slc32a1, Nudt11, CYP4F11, C79296, Klc3, Nrep, 2610202C22Rik, Mrpl57, Ifi205, Klhl42, Psmd2, Ephx3, Slc4a5, Gm4117, C1ORF27, Agrp, Cxcl12, Itga7, D13Ertd776e, Ccdc86,
Card11, Trappc2b, Trim47, Slc22a5, Ndn, Akap4, 2510039O18Rik, Muc17, Dnajc19, Hnrnpul1, Lamtor1, Srsf1, Ank3, Arpc4, Ddx49, Pla2g2a, Alas2, AFAP1-AS1, Jag1, KIAA0586, Cdk12, Ddx42, Prpf18, Rmnd5b, C87436,
Hyou1, Ing2, Cep19, OLR1059, Mapk7, Gnao1, Dnajc4, Cenpw, Nadk, Vegfd, Ube2d4, Akr1c6, Pou3f1, Bnc2, Cd44, Spats2l, Prkg2, KIAA0100, Thap12, CG10361, AI607873, HLA-DMB, LOC241621, Creg1, Adap2,
Xrcc2, Rsrp1, CG40374, Anxa2, C6ORF176, Psen2, Tctn3, Guk1, Setd1b, Rpl19, Zfyve19, Gnb3, Myo9a, Gapdh, Pdia4, LGT, Cacybp, Elovl5, Pkhd1l1, Ranbp1, Wdr35, Tle5, Lrrn2, Ldb1, Spata46,
Mxi1, Cd7, Cdk1, Ptgds, Tex22, Gpd1, ZNF313, Pik3ip1, Asxl1, Dnajc13, OS09G0541600, Saa3, Ifi27l2b, Synpr, Gtf2ird2, R3hdm2, Cmpk2, Jdp2, Dvl2, Srl, E2f1, Canx, Rragd, Nisch, Fsd2,
Fanca, HCP5, Uqcr11, CG1332, Atoh1, Rbp2, Odf2, Scamp3, Ube2v2, Zfp36l1, Zfp1006, Tcf12, Pde4dip, Klhl23, Ube2k, Ivd, Med14, Ifi204, Pin4, Mcoln1, Hoxa9, 6330418B08Rik, LOC400566, Hspa13, Crtc1,
Enpp6, Sgf29, KIAA1333, Cntn1, STY2116, Pcgf3, Colgalt2, Or4k40, Hmgb3, Dele1, Boll, Trim39, STY3693, Septin4, Masp1, Rgs19, Zswim6, Tma7, Ss18, Ranbp2, Tspan15, Ttc29, Cngb3, Tmt1a, Chaf1a,
Thbd, Siral2, OS03G0822100, Furin, Dntt, Creb3l4, C9ORF86, Cd300lf, Alkbh3, CG4616, C20ORF79, Xrcc4, SPRR2A, Uqcrc1, Afp, Ttc3, RP6-166C19.11, TA-NFKBH, Papola, Zbtb8b, Peg3, Igf2bp1, Btg2, Cxcl17, Ppp1r14b,
Pak3, Ms4a5, Pla2g4b, Ap3b1, Gpx5, Fads2b, Gpr101, Atad5, LOC388002, Bcas2, Syncrip, ZNF674, Psmc1, Ccnl1, Gcc2, Spata13, Magea1, Mgat1, Sos1, Cubn, Rabif, Pex16, Bcar3, G0s2, C2cd2,
Nfx1, Pskh1, C20ORF151, Retnlb, Adgrg3, Kifc3, Fbxo22, Rfx6, Ttc13, Uap1l1, Lrrc42, Il1rl2, Pld3, Ahcyl1, Septin6, Actr2, Ift140, Hsp90b1, Atp1b1, Actr8, MGC112830, CG3651, Serp1, Slc22a23, Edil3,
Rpf1, MDM36, 2310009B15Rik, OS01G0674500, Magohb, Ubp1, Chm, Entrep3, Mras, Tmem61, CXORF22, Ang2, Gk, Trappc12, Or10x1, Dmap1, Ap1m2, Krtap5-2, Pou4f1, Plat, Scn1b, Cd177, Srcap, Smyd1, Gbgt1,
1700104B16Rik, Mfge8, Snu13, LOC149837, AW554918, Lrig3, Arf1, OS11G0105750, Thoc2, Gbp2b, Tfdp1, Iffo2, Rgl3, Dnah17, Rsrc1, Ndufa3, Pld2, LP_3603, Zbtb17, Copg1, Exosc9, Arrdc5, CG7837, Leng8, YFJI,
RGD1310507, Plcb4, PHYL, Paf1, Ccng2, Samd15, YIBJ, ZNF621, Fbxw24, Rgn, Aprt, Ddx31, Omd, Abcd4, Ckb, Tnfrsf8, Septin1, Lair1, Ldlrap1, Tbc1d20, Aoc1l3, Eaf1, Zbtb44, USP6, Lrrc2,
Ptprn2

Down-regulated or lower (109):
- Zfp219 (zinc finger protein 219)
- Spout1 (SPOUT domain containing methyltransferase 1)
- Kcnh2 (potassium voltage-gated channel, subfamily H (eag-related), member 2)
- Dpp10 (dipeptidylpeptidase 10)
- Txnl4b (thioredoxin-like 4B)
- Icosl (icos ligand)
- Necap2 (NECAP endocytosis associated 2)
- Dennd10 (DENN domain containing 10)
- Ttc7 (tetratricopeptide repeat domain 7)
- LP_0994
- Ppargc1b (peroxisome proliferative activated receptor, gamma, coactivator 1 beta)
- Mmp14 (matrix metallopeptidase 14 (membrane-inserted))
- OS01G0191300
- Slc38a4 (solute carrier family 38, member 4)
- Dkk3 (dickkopf WNT signaling pathway inhibitor 3)
- Wdr82 (WD repeat domain containing 82)
- Hoxa10 (homeobox A10)
- Dlst (dihydrolipoamide S-succinyltransferase)
- Traf1 (TNF receptor-associated factor 1)
- Sdhc (succinate dehydrogenase complex, subunit C, integral membrane protein)
- Nfia (nuclear factor I/A)
- Ddx56 (DEAD box helicase 56)
- Snf8 (SNF8, ESCRT-II complex subunit, homolog (S. cerevisiae))
- Srek1 (splicing regulatory glutamine/lysine-rich protein 1)
- Adamtsl1 (ADAMTS-like 1)
- Nav3 (neuron navigator 3)
- Stra8 (stimulated by retinoic acid gene 8)
- Lcn2 (lipocalin 2)
- Snapc2 (small nuclear RNA activating complex, polypeptide 2)
- Tuft1 (tuftelin 1)
- Taldo1 (transaldolase 1)
- Palld (palladin, cytoskeletal associated protein)
- Csnk1g3 (casein kinase 1, gamma 3)
- Clint1 (clathrin interactor 1)
- C17ORF51
- Fth1 (ferritin heavy polypeptide 1)
- Lrrc27 (leucine rich repeat containing 27)
- Ppat (phosphoribosyl pyrophosphate amidotransferase)
- Ahctf1 (AT hook containing transcription factor 1)
- Rasgrp1 (RAS guanyl releasing protein 1)
- Rpl34 (ribosomal protein L34)
- Lrrc51 (leucine rich repeat containing 51)
- Ctps2 (cytidine 5'-triphosphate synthase 2)
- CXORF36
- Ip6k1 (inositol hexaphosphate kinase 1)
- Slco2a1 (solute carrier organic anion transporter family, member 2a1)
- Ttc36 (tetratricopeptide repeat domain 36)
- Eeig1 (estrogen-induced osteoclastogenesis regulator 1)
- D030063E12
- Srbd1 (S1 RNA binding domain 1)
- Mrpl12 (mitochondrial ribosomal protein L12)
- Atraid (all-trans retinoic acid induced differentiation factor)
- Gm46901 (predicted gene, 46901)
- Entpd1 (ectonucleoside triphosphate diphosphohydrolase 1)
- SPIRE1_PREDICTED
- Myo5b (myosin VB)
- Coq5 (coenzyme Q5 methyltransferase)
- Spint2 (serine protease inhibitor, Kunitz type 2)
- Ctss (cathepsin S)
- Pclo (piccolo (presynaptic cytomatrix protein))
- Mt1 (metallothionein 1)
- Pik3ca (phosphatidylinositol-4,5-bisphosphate 3-kinase catalytic subunit alpha)
- Jagn1 (jagunal vesicle mediated transporter 1)
- KIAA1727
- CAPN14
- Ints1 (integrator complex subunit 1)
- Rfc1 (replication factor C (activator 1) 1)
- Bmpr1b (bone morphogenetic protein receptor, type 1B)
- Pgm1 (phosphoglucomutase 1)
- Tmub1 (transmembrane and ubiquitin-like domain containing 1)
- Pgpep1 (pyroglutamyl-peptidase I)
- Paqr3 (progestin and adipoQ receptor family member III)
- Mns1 (meiosis-specific nuclear structural protein 1)
- Fbxo3 (F-box protein 3)
- C85699 (expressed sequence C85699)
- Ephx4 (epoxide hydrolase 4)
- C76336 (expressed sequence C76336)
- Prl (prolactin)
- Ccdc81 (coiled-coil domain containing 81)
- Calm3 (calmodulin 3)
- Cux2 (cut-like homeobox 2)
- H1f10 (H1.10 linker histone)
- Tdp1 (tyrosyl-DNA phosphodiesterase 1)
- Mcm7 (minichromosome maintenance complex component 7)
- Npr2 (natriuretic peptide receptor 2)
- Dgat1 (diacylglycerol O-acyltransferase 1)
- Glrx3 (glutaredoxin 3)
- Marchf2 (membrane associated ring-CH-type finger 2)
- Cptp (ceramide-1-phosphate transfer protein)
- Gstp1 (glutathione S-transferase, pi 1)
- Phox2a (paired-like homeobox 2a)
- Creb3l2 (cAMP responsive element binding protein 3-like 2)
- Srr (serine racemase)
- Gcat (glycine C-acetyltransferase (2-amino-3-ketobutyrate-coenzyme A ligase))
- Qdpr (quinoid dihydropteridine reductase)
- Slc38a9 (solute carrier family 38, member 9)
- Itprid2 (ITPR interacting domain containing 2)
- OS03G0186100
- Adamts10 (ADAM metallopeptidase with thrombospondin type 1 motif 10)
- Ergic2 (ERGIC and golgi 2)
- C85143 (expressed sequence C85143)
- Cbs (cystathionine beta-synthase)
- Igk-V (immunoglobulin kappa chain complex variable region)
- Pdpr (pyruvate dehydrogenase phosphatase regulatory subunit)
- Rbm28 (RNA binding motif protein 28)
- Naaladl1 (N-acetylated alpha-linked acidic dipeptidase-like 1)
- Myo18b (myosin XVIIIb)
- Arih2 (ariadne RBR E3 ubiquitin protein ligase 2)
- Pwp1 (PWP1 homolog, endonuclein)

Gene set: nrf1 22586274 liver lof mouse gpl4134 gse35124
Study: GSE35124
